Gene set: Miconazole-200 mg/kg in Corn Oil-Rat-Liver-1d
Species: Rattus norvegicus
Database: Enrichr library DrugMatrix
Set type: genes differentially expressed in rat or human cells and tissues after a compound
Resource: https://ntp.niehs.nih.gov/drugmatrix/

Up-regulated or higher (303):
Pnp, Lsr, Cyp3a18, Amacr, Timm13, Plau, Ptpn7, Arl1, Mbd3, Slc6a18, Tmem14c, Nme1, B3gnt7, Dhrs1, Pfdn1, Pebp1, Ppp4r3a, Hrg, Ypel3, Vps29, Gsta2, Ndufs2, Atp5mc3, Cyp2c6, Ghdc,
Pth2r, C5h1orf50, Faap24, Fabp7, Ibsp, Kmt2b, Pabir1, Mrpl17, Fetub, Ndufb8, Cpb2, UGT1A6, Smad5, Abcb6, Katnbl1, Sars1, Kcnt1, Id3, Tmem256, Trap1, C8b, Psmb7, Pklr, Pola2, Cox5a,
Slurp1, Cyb5a, Nedd8, Ca3, Naxd, Pon1, Prkd3, Khk, Rnls, Sec11a, Acadvl, Tst, Acsl4, Lage3, Lamtor4, Fmo1, Leng9, Mrpl28, Cd302, Sms, Psmb3, RGD1564906, Tln2, Rps17, Ppm1f,
Scp2, Shmt2, Rpl39, Apoo, Slc22a7, Usp5, Nedd4, Psmd11, Uox, RGD1561181, Ccng1, Tnfrsf11b, Slco2b1, Cdc45, Hao2, Cyp1a1, Creb1, SULT1C1, Pkd2, Spcs3, Abcc6, Cox14, Naxe, Kcna2, Cmbl,
Zranb3, Eif2s2, Ap2m1, Ddx24, Adra1b, Dusp2, Mcpt1, Acox2, Chst10, Prpsap2, Babam2, Sparc, Rab38, Mat1a, Rab11a, Prdx1, Slc14a2, Serpina10, Slk, Alad, Gldc, Foxn3, Sdc2, Rab43, Grpr,
Tmem205, Luc7l2, HSD3B, Banf1, Capn9, Ube2b, Gfra3, Txn1, Sh2b1, Pkn3, Isg20l1, Gpha2, Fcf1, Dnajc15, Tpsb2, Pip5k1c, RGD1309362, Fahd1, Cxcl1, Col18a1, C13h1orf115, Abtb2, Slc7a7, Osgin1, Cyp1a2,
Hspe1, Tnf, Apoa1, Mtarc2, Sf3b2, Cyp3a23-3a1, Psme1, Isca2, Hsd17b2, Mrps12, Samm50, Flna, Pbld1, Thnsl2, Gadd45a, Papss1, Cdh1, Slc17a5, Hacl1, Zfp787, Rps3a, Agxt2, Fhl2, Tbca, Folr1,
Tacr1, Arhgap8, Adora1, Dapk1, Adra2b, Rai14, Rmnd5a, Bsg, Alpk3, Eif3h, C9, Gsta3, Nptxr, Ttn, Usp2, Adam10, Foxa3, Syt11, Hprt1, Polr2i, Slc7a9, Psmd4, Adh4, Cul3, Gorasp1,
Rpl10a, Scn4a, Nme3, Mapk14, Trnt1, Anapc2, Slc4a1, Gars1, Ces1c, Slpi, Sec31a, Dram2, Pld2, Rpl32, Slc7a12, Fmc1, Psmc4, Ddc, Muc17, Cfap126, Ccr5, St3gal6, Zp3, Acsm2, Dpys,
Enpp2, Asgr2, Fads2, Acadl, Fcna, Psma2, Vps51, Acaa1b, Slc39a4, Map2k5, Rbm25l1, Emc3, Mgat3, Ndufs7, Amfr, Ephx1, Smim14, Fabp1, Eif4ebp1, Eef1b2, Araf, P2rx2, Cisd1, Nradd, Perp,
Ndufb7, Creg1, Decr1, Cyp2c11, Abcb11, Numb, Cpn1, Cox17, Hadhb, Ptgr1, Capn15, Vdr, Tnfsf12, S100b, Gatad2b, Pgap6, Cmc1, Dus1l, Akr7a3, Eif2s1, Unc50, Ap2b1, Sod1, Hmga2, Nit1,
Sdhb, Rps10, Chrna1, Tp53, Stat3, Fth1, Pilrb2l2, Haao, Rpl18, Jade1, Myd88, Tmt1a, Mrps5, Grm7, Pcmtd2, Vps33b, Mrpl15, Acaa2, Asic3, Gc, Serping1, Dnajc3, Churc1, Serpini2, Ndufb11,
Spon2, Rrp7a, Tcea3

Down-regulated or lower (297):
Aadac, Aadat, Abi1, Acadm, Acly, Acox1, Acsl1, Acss2, Acta2, Acy1, Adamts1, Adh1c, Adi1, Adora3, Agpat2, Agt, Ahcy, Akr1c14, Akr1d1, Alcam, Aldh3a2, Ammecr1l, Ang, Ankrd13c, Apcs,
Apoa2, Apoa5, Apoc1, Apoe, As3mt, Asgr1, Tat, Atp1b1, Atp5f1a, Atp5f1c, Atp5f1d, Atp5mc1, Atp5mc2, Avpr1a, Azgp1, Baat, Bckdhb, C10h5orf15, C1qa, C1qb, C1qc, C1s, C2, C4bpa, C4bpb,
C5l1, Carhsp1, Cavin3, Cbs, Ccl6, Cd63, Cd74, Cdc50a, Cdo1, Cebpa, Cept1, CES5, Cfap20, Cfi, Chka, Cideb, Cltc, Comt, Cope, Cp, Cpq, Cpt2, Creld2, Crot, Csrp1,
Cth, Ctsc, Ctss, Cxcl12, Cxxc5, Cycs, Cyp2c22, Cyp2e1, Cyp7a1, Dcxr, Dgat2, Dhtkd1, Dio1, Dmgdh, Dnase1l3, Dpyd, Dstn, Ebp, Eci3, Ei24, Eif5, Ephx2, Ethe1, Fads1, Fah,
Fasn, Fbp1, Fdft1, Fgb, Fkbp11, Fmo5, Ftcd, G0s2, G6pc1, Gamt, Gbe1, Gck, Gckr, Gclc, Gdi2, Glod5, Gls2, Glul, Gnmt, Grhpr, Gstm1, Hadh, Hmgcr, Hmgcs1, Hp,
Hsd17b6, Hspa5, Hspa8, Hspg2, Id2, Idi1, Igfbp3, Insig2, Insyn1, Itih3, Itih4, Kynu, Lamp1, Lamp2, Lamtor1, Lamtor2, Lcat, Ldha, Ldhal1, LOC100910973, LOC120101643, LOC120102456, Mal2, Man1a1, Manf,
Mdh2, Mfsd2a, Mgat4b, Mgst1, Mpst, Mrps7, Msmo1, Msrb1, Mtarc1, Mvd, Mxd4, Myh9, Napa, Ndfip1, Ndufb10, Nfe2l2, Nipsnap3a, Nit2, Nlgn2, Nr0b2, Nr1h3, Nsdhl, Nt5e, Nubp1, Nudt4,
Oaf, Orm1, Otc, P4hb, Pacc1, Papss2, Pcbp1, Pck1, Pdia3, Pdia4, Pecr, Pemt, Pgk1, Pgrmc2, Phb2, Plbd2, Plg, Pmvk, Pnrc1, Polg2, Pon2, Popdc2, Ppa1, Ppp1r3c, Ppp2ca,
Prdx4, Prelid1, Proc, Prodh1, Prph, Psmb4, Pttg1ip, Pxmp2, Rab5if, Rack1, Rad23b, Rarres2, Rbp1, Rdh7, Retsat, RGD1565157, Rida, Rnase4, Rnaset2, Rpl10, Rpl12, Rpl23, Rpl6, Rps11, Rps15,
Rps8, Rpsa, RT1-Da, RT1-DMb, Sc5d, Secisbp2l, Selenof, Selenop, Selenow, Serf2, Serp1, Serpina11, Serpina3c, Serpina3m, Serpind1, Sigmar1, Slc25a25, Slc37a4, Slc38a2, Slc38a3, Slc40a1, Slc6a13, Slco1a1, Smim7, Snw1,
Son, Spp2, Srd5a1, Srsf5, Ssr2, Ssr3, Ssx2ip, Stac3, Stard10, Stt3b, Sult1a1, Sult1e1, Sult2a1, Sypl1, Tagln2, Tars1, Tcp1, Tfrc, Timm10, Timm8a1, Tm4sf4, Tmbim6, Tmed2, Tmed7, Tmed9,
Tmem176a, Tmem97, Tpt1, Tram1, Trir, Tsc22d1, Tsku, Tubb4b, Tyrobp, Ubl3, Ugdh, Uqcrc2, Uqcrh, Vdac3, Vegfa, Vkorc1, Vtn, Wbp1l, Wfdc2, Zc3h15-ps3, Zfp260, Zfp354a
